Mouse oculomotor nucleus 6 months vs 30 months GDS1280 aging:6
Mus musculus, Enrichr library Aging Perturbations from GEO

Study: GDS1280
Set type: genes differentially expressed between older and younger samples
Resource: http://www.ncbi.nlm.nih.gov/geo/

Up-regulated or higher (273):
Clasp1, Lsm14a, Nek7, Abca2, Ubc, Srp14, Rpl5, Stag2, Trf, Fabp7, Gltp, Rps23, Srrm2, Hba-a1, Fth1, Papss1, Septin4, Clasp2, Ptms, Mycbp2, Rpl11, Rps26, Tjp1, RT1-BA, RNASET2,
Gsn, Rnf146, Ptma, Map4, Mag, Rsrp1, Evi2a, Wsb1, Apod, Rpl23a, Scd1, Wscd1, Rnf44, Csrp1, Enoph1, Rpl36al, Rpl36a, Hspd1, Anxa3, Scn1a, Trim2, Dip2a, Rpl3, Tpt1, Flnb, LOC689991,
Cd53, Cd63, Prdx1, Rpl19, Atp1a2, Adgrg1, LOC652955, Rpl31, Trrap, Tra2a, Rpl37, LOC100363838, Tmem176a, Pdcd10, Rps7, Cmip, Syne1, Mapt, Pbx3, Cdh22, Uimc1, mt-Co2, Calr, Kif5c, Cpd,
Qdpr, Ppt1, Tmsb4x, Npc2, Psat1, Hipk2, Ctss, Grn, Ndfip1, Atp2b1, Trak2, Ina, Snx17, Atg13, Mprip, Ywhag, Tmem176b, Pcgf5, LOC100134871, Hectd1, Echdc1, Ndrg1, Rpl34, Inpp5b, Gfap,
Efcab14, Vcl, Btg1, Ppib, Ppp1cb, Rpl27a, Cartpt, Snrnp70, Pacs2, Ankrd10, Gstp1, Rpl28, Slc44a2, Ncor2, Dpysl2, Ank2, C1qa, Lrrc58, Rps20, Eif3a, Nucleolin, Plekha1, Gpnmb, Elp2, Itih3,
Ddx17, Fam107a, Rtn1, Spag9, Wipf1, Mapkapk2, Lrp1, Srsf5, Hnrnph1, Atp5f1c, Gm13377, Calcoco1, Sgk1, Lsamp, Luc7l3, Tns3, Mapk8ip1, Dbndd2, mt-Co1, Cd81, Ank3, Ftl1, C4a, LOC100912222, Rps13,
Vat1, Irgq, Sccpdh, Cert1, mt-Nd1, Ids, RT1-BB, LOC100362049, Ubr4, Gsta1, Dgkz, Bcas1, Cryab, Pmch, Adcyap1, Serinc1, Plekhb1, Hopx, Zcchc24, mt-Nd2, Hmgb1, Usp54, mt-Cytb, Hbb, Rpl21,
Ndufb2, Uqcr10, Mgst1, Hnrnpu, Aplp1, Prpf40b, Selenop, Tppp, Rai1, Map1a, Eef1a1, Rps3a1, Fam171b, Rps11, RT1-DA, Ptges3, Zfp612, Mier1, mt-Nd3, Rps24, Rps14, Phc3, LOC363306, LOC100912727, Ndufb1,
Rps19, Hcfc1, LOC686774, Tmem47, Rpl4, Zmynd11, Ccdc47, Rce1, LOC100910973, Myrf, Rpl26, Rpl35, Fau, LOC678766, Sarnp, C3, LOC100360491, Ctsd, Atp6v0a1, MT2A, Snapc2, Csde1, Rpl6, Matr3, Slc12a2,
Cst3, Itm2b, Flcn, Map2, Lamp2, Msi2, Ptpn11, Macf1, Csf1r, Slc6a8, Rps6, Pabpc1, Tnk2, Arhgdib, Hexb, Rpl9, Arhgap21, Actb, Sec11c, Gpm6b, LOC287167, RGD1559896, Septin7, Snhg11, Ctnna1,
Glul, B2m, Cox6c, Cnbp, Hectd4, Rps21, Cplx1, Nedd4, Tacc1, Plp1, Ca2, Rpl24, Mink1, Ifi27, RGD1307929, Usp33, Itfg1, Dync1li2, Fcer1g, Hmgb1-ps7, Sypl1, Cd74

Down-regulated or lower (327):
Ppp3r1, Rac1, Slc17a6, Cdc50a, Hsp90aa1, Hap1, Gpr37, Ube2l3, Hnrnpa0, Oaz1, Psmb7, Calm2, Prps1, Txn1, Ndrg2, Vamp1, Akr1a1, Ndn, Reep1, Ttc3, S100a16, Psmd10, LOC100360150, Ldha, Ube2o,
Grsf1, Snca, Aldoc, Tmx2, Pfn2, Cox4i1, Hpcal1, Rhbdd2, Arf3, Glrx5, Pomp, Agtpbp1, Uba1, Psmd6, Park7, Gdi2, Slc25a5, Brk1, Dlst, Slc13a4, Hspa5, B4galt6, Psmb5, Tubb2b, Mgst3,
Dnajc5, Snx3, RGD1560212, Maged1, Nsf, Rpl17, Rab6a, Ndufb4, Atp6v1e1, Csnk2b, Thy1, Mdh2, Eif4a2, Tecr, Ahcyl1, Tspan3, Zcchc12, Tspan7, Atp6ap1, Chchd2, Sult4a1, Pygb, Ap2b1, Ran, Calb2,
Camk2g, Aco2, Cox8a, Ap2m1, Trappc1, Vdac3, Cd164, Cbarp, Timm23, Arhgef4, Atp5f1b, Dynlrb1, Bcat1, Nme1, Tmbim6, Slc25a22, Mbp, LOC691995, Ndufv1, Pcp4, Ndufb3, Atp5mc3, Selenof, Habp4, Ppp2ca,
Calm3, Glud1, Fgf13, Nrsn1, Dync1i1, Grina, Efhd2, Arf1, Rpl18, Scg5, Ndufa6, LOC679612, Gnao1, Stmn2, Ankrd46, Prdx2, Ndufb6, Cox6a1, Gcsh, Bsg, Rnd2, Myl6, Ppp2r5b, Igfbp2, Micos10,
Ddost, Atxn10, Olfm1, Atp6v0b, Pcnp, LOC679823, Atp5mg, Gjb6, Zwint, Chpf, Cpne9, Nnat, Tubb2a, Pcbp1, Ndufs8, Sdhb, Copz1, Txndc15, Nefh, Higd1a, Chchd10, Th, Ywhaz, Ywhah, Ssr1,
Nsg2, Pebp1, Ndufb9, Isca1, Nsmce4a, Sbds, Auh, Etnk1, Gaa, Tubb5, Pigq, Hprt1, Tpi1, Rtn3, Cand1, Uqcrh, Rabac1, Adcy2, Uhmk1, Snu13, Tmx4, Nefl, Dctn3, Stmn3, Ppp2r1a,
Pgk1, Serpine2, Calm1, Gde1, Uqcrfs1, Gabarapl2, Ptpa, Clptm1l, Bend6, Sncb, Mrpl20, Usp5, Gabrb1, Sar1a, Ywhab, Rnasek, Hcfc1r1, Mrpl17, Tmem59l, Atp5pd, Ndrg4, Rps9, Pitpna, Hnrnpc, Rpl41,
Ttr, LOC678880, Rcn2, Idh3g, Cs, Vapb, Got2, Ggt7, Ndufb5, Rogdi, Prkar1b, Scg2, Ube2s, Psmb1, Fdps, Cldn11, Syn1, Polr3k, Serpini1, Ghitm, Prkacb, Cox7a2l, Fkbp1a, LOC100912446, Pdxp,
Tmcc2, Eef1a2, Nsg1, Tagln3, Lmbrd1, Vps29, Uqcrc1, Mypop, Tcf25, Rab18, Npdc1, Vdac1, Mobp, Idh3b, Psmc5, Ttc9b, Ppia, Hmgcs1, Nefm, Penk, Cntn1, Galnt16, Rab2a, Copg1, Mrps7,
Tspyl2, Skp1, Rgs4, Ndufv2, Tmx1, Snap25, Lynx1, Atp6v1b2, Mrps14, Dnm1, Prepl, Atp5mc1, Timm8b, Cox7b, Ppa1, Tuba4a, Armcx2, Cops9, Ppp2cb, Pkm, Rpl23, Metap2, Magee1, Atp5f1a, LOC688869,
Pdhb, Mt3, Ndufs3, Ip6k1, Scn1b, Prdx3, Atp1b1, Ccm2, Cox5b, Ppm1a, Rps10, Glrb, Podn, Tuba1c, Calb1, Rab6b, Ptgds, LOC679739, Necap1, Stub1, Tsc22d1, Atp6v0c, Eif5a, Mff, Pitx2,
Uqcrq, Snrpn, Ndufs7, Oat, Rasgrf1, Rplp1, Pak1, Hspa12a, Actg1, Gng3, Anxa5, Atp5mk, Ola1, Dynll1, Cct4, Mllt11, Slc25a3, Nedd8, Fech, Psma6, Pfkm, Plekhb2, Cbx6, Cycs, Eef1g,
Ndufa12, Ndufa3
